# CPC013 MCF7 24H-BRD-K76236182-10.0

Organism: Homo sapiens
Source: Enrichr library LINCS L1000 Chem Pert
Set type: genes differentially expressed after treatment with a drug or compound
Resource: https://clue.io/

Up-regulated or higher (104):
FERMT2, LMO4, APEX1, PPP2R5D, CLCNKB, MARS1, CLN3, BHLHE40, GTPBP8, CCNA2, FRMPD1, CLU, FSHB, MRPL15, FGFR4, TATDN2, DBP, ECPAS, CDC20, ALDH3B1, BRD3OS, ASPM, PECR, CEP68, RNF34,
PMM2, CLN5, INVS, PLS1, ATXN2L, CACYBP, PTK2B, CACNB2, CEBPB, DNAJB4, CEP85, ADH5, ID4, SMC1A, STK10, ARHGAP11A, DUSP22, UTP25, SGF29, ENSA, IGFBP1, GHR, AKT3, CWH43, KIAA0319L,
AOC3, DLGAP1, MISP, SPAG7, AKR1C3, IL17RB, KCNK5, CREM, ERVMER34-1, ACTL7A, DYNC1LI2, ABCF2, AK2, COL10A1, IMPG1, ALB, COTL1, FOXC2, GULP1, CAD, H2BC21, CBLL1, NVL, DPT, CYP4F11,
ADAR, MIA2, APOE, ATN1, SHC1, DDX31, ETF1, DPM2, DCK, USP14, MAPKBP1, ATP6V0E1, GTF2H2B, ARHGAP22, PROS1, HIC2, PPIL2, ADCY9, KAT8, KBTBD11, CRYZ, FRZB, CREB1, CCDC144A, GAR1,
IL2RB, ASCL1, DSG2, CHRNA2

Down-regulated or lower (57):
ABHD2, ACTA1, ACTB, ADAM3A, ADAM5, ADGRE3, AEBP1, ALOX12, ALOX12B, AMH, ANXA3, ANXA5, ASNS, ATP6V1D, ATP8B4, BCAR3, C8orf44, CDC123, CDC14A, CDHR5, CENPA, CHRNA4, CLSTN1, CNTLN, COA1,
COX5B, DAXX, DEGS1, DLX4, DNASE1L1, DUSP4, EHBP1, FOLH1, FXYD3, GAS2, GP2, GPX7, GUCY1A2, H2AC6, HTT, IFNA2, IGFBP3, ITIH4, KIF14, LAGE3, MRPS2, NIBAN1, PAFAH1B3, PDE4DIP, RPS6,
SACK1E, STAT5B, TFDP1, TGFBR2, TIMM17B, WASHC3, YRDC
